# SBI-0640756_NCI-H596

Organism: Homo sapiens
Source: Harmonizome dataset Tahoe Therapeutics Tahoe 100M Perturbation Atlas
Set type: drug perturbation
Association: gene-drug perturbation associations by differential expression of gene following drug perturbation
Measurement: gene expression by RNA-seq

SBI-0640756 perturbation in NCI-H596 cell line (Tahoe Therapeutics)

Increased expression (61):
- ARHGAP32 (Rho GTPase activating protein 32)
- RPS19 (ribosomal protein S19)
- SVIL (supervillin)
- LOC102724023 (glutamine amidotransferase class 1 domain containing 3B)
- RPLP1 (ribosomal protein lateral stalk subunit P1)
- RPL13A (ribosomal protein L13a)
- N4BP2L2 (NEDD4 binding protein 2 like 2)
- ERRFI1 (ERBB receptor feedback inhibitor 1)
- ACBD3 (acyl-CoA binding domain containing 3)
- RPS13 (ribosomal protein S13)
- CALM2 (calmodulin 2)
- ITGB1 (integrin subunit beta 1)
- RPL31 (ribosomal protein L31)
- MMAB (metabolism of cobalamin associated B)
- ENO1 (enolase 1)
- PTK2 (protein tyrosine kinase 2)
- ACTG1 (actin gamma 1)
- IGF2 (insulin like growth factor 2)
- USP34 (ubiquitin specific peptidase 34)
- LDHA (lactate dehydrogenase A)
- RPS27A (ribosomal protein S27a)
- MACF1 (microtubule actin crosslinking factor 1)
- ZSWIM6 (zinc finger SWIM-type containing 6)
- HNRNPA1 (heterogeneous nuclear ribonucleoprotein A1)
- HNRNPC (heterogeneous nuclear ribonucleoprotein C)
- FN1 (fibronectin 1)
- PITPNC1 (phosphatidylinositol transfer protein cytoplasmic 1)
- MAGI2 (membrane associated guanylate kinase, WW and PDZ domain containing 2)
- RPS16 (ribosomal protein S16)
- EEF2 (eukaryotic translation elongation factor 2)
- EXT1 (exostosin glycosyltransferase 1)
- MYO1E (myosin IE)
- PABPC1 (poly(A) binding protein cytoplasmic 1)
- RPS12 (ribosomal protein S12)
- HSP90AB1 (heat shock protein 90 alpha family class B member 1)
- SQSTM1 (sequestosome 1)
- VCL (vinculin)
- AKAP12 (A-kinase anchoring protein 12)
- VIM (vimentin)
- ERO1A (endoplasmic reticulum oxidoreductase 1 alpha)
- GMDS (GDP-mannose 4,6-dehydratase)
- EIF1 (eukaryotic translation initiation factor 1)
- DSCAM (DS cell adhesion molecule)
- RPS8 (ribosomal protein S8)
- KMT2E (lysine methyltransferase 2E (inactive))
- HNRNPA2B1 (heterogeneous nuclear ribonucleoprotein A2/B1)
- POTEF (POTE ankyrin domain family member F)
- GPC6 (glypican 6)
- AKAP13 (A-kinase anchoring protein 13)
- FTL (ferritin light chain)
- FTH1 (ferritin heavy chain 1)
- RPS6 (ribosomal protein S6)
- GBE1 (1,4-alpha-glucan branching enzyme 1)
- RPL37A (ribosomal protein L37a)
- NAP1L1 (nucleosome assembly protein 1 like 1)
- IMMP2L (inner mitochondrial membrane peptidase subunit 2)
- TAS2R14 (taste 2 receptor member 14)
- TMSB10 (thymosin beta 10)
- ESYT2 (extended synaptotagmin 2)
- ALCAM (activated leukocyte cell adhesion molecule)
- IGFBP3 (insulin like growth factor binding protein 3)

Decreased expression (58):
PDE4D, EGFR, PDE3A, ZC3HAV1, FNDC3B, KMT2C, SLC2A13, HSP90B1, CDH13, GRB10, PLCB1, THSD4, PDLIM5, APP, PDE10A, PARD3, FNDC3A, SHANK2, HNRNPU, BBX, RIGI, TCF12, TAX1BP1, SAMD4A, ASPH,
SRGAP1, DOCK4, HSP90AA1, PSD3, SMAD3, TPT1, AGAP1, PRRC2C, SRPK2, MAP4K4, SETD5, SLTM, GAPDH, HERC4, CPEB4, RORA, TXNRD1, TRIO, JMJD1C, TANC2, DCBLD2, CD55, PLEKHA5, NUFIP2, PTMA,
MCL1, TAF15, NBEAL1, MT2A, KDM2A, SND1, ITGA2, RPL35A
